Organism: Homo sapiens
Source: Enrichr library LINCS L1000 Chem Pert
Set type: genes differentially expressed after treatment with a drug or compound
Resource: https://clue.io/

Up-regulated or higher (45):
- BRD3OS (BRD3 opposite strand)
- CEND1 (cell cycle exit and neuronal differentiation 1)
- DAXX (death domain associated protein)
- DECR2 (2,4-dienoyl-CoA reductase 2)
- EIF3A (eukaryotic translation initiation factor 3 subunit A)
- SYNRG (synergin gamma)
- PRKG1 (protein kinase cGMP-dependent 1)
- CD81 (CD81 molecule)
- EBP (EBP cholestenol delta-isomerase)
- PDE4DIP (phosphodiesterase 4D interacting protein)
- HAVCR1 (hepatitis A virus cellular receptor 1)
- DTNA (dystrobrevin alpha)
- CACNA1I (calcium voltage-gated channel subunit alpha1 I)
- TXNRD1 (thioredoxin reductase 1)
- CHAC1 (ChaC glutathione specific gamma-glutamylcyclotransferase 1)
- PRAF2 (PRA1 domain family member 2)
- APMAP (adipocyte plasma membrane associated protein)
- RBM6 (RNA binding motif protein 6)
- CASKIN2 (CASK interacting protein 2)
- EP300 (EP300 lysine acetyltransferase)
- WASHC3 (WASH complex subunit 3)
- GAPDH (glyceraldehyde-3-phosphate dehydrogenase)
- COPS7B (COP9 signalosome subunit 7B)
- ANKRD12 (ankyrin repeat domain 12)
- FSD1 (fibronectin type III and SPRY domain containing 1)
- CCDC144A (coiled-coil domain containing 144A)
- CLN3 (CLN3 lysosomal/endosomal transmembrane protein, battenin)
- MAPRE2 (microtubule associated protein RP/EB family member 2)
- RETREG2 (reticulophagy regulator family member 2)
- IGHM (immunoglobulin heavy constant mu)
- AKR1C3 (aldo-keto reductase family 1 member C3)
- LAP3 (leucine aminopeptidase 3)
- CARMIL1 (capping protein regulator and myosin 1 linker 1)
- DUSP22 (dual specificity phosphatase 22)
- TMEM230 (transmembrane protein 230)
- NPHP4 (nephrocystin 4)
- KRT10 (keratin 10)
- HLA-DRA (major histocompatibility complex, class II, DR alpha)
- CCND2 (cyclin D2)
- NRSN2 (neurensin 2)
- CCDC86 (coiled-coil domain containing 86)
- IL6ST (interleukin 6 cytokine family signal transducer)
- APPBP2 (amyloid beta precursor protein binding protein 2)
- PIGF (phosphatidylinositol glycan anchor biosynthesis class F)
- ITGA4 (integrin subunit alpha 4)

Down-regulated or lower (31):
- ACO2 (aconitase 2)
- ALX3 (ALX homeobox 3)
- APC2 (APC regulator of Wnt signaling pathway 2)
- ASGR1 (asialoglycoprotein receptor 1)
- ATRX (ATRX chromatin remodeler)
- ATXN7L1 (ataxin 7 like 1)
- BCR (BCR activator of RhoGEF and GTPase)
- BSPRY (B-box and SPRY domain containing)
- C11orf71 (chromosome 11 open reading frame 71)
- C1orf54 (chromosome 1 open reading frame 54)
- CTRB2 (chymotrypsinogen B2)
- CYP2A7 (cytochrome P450 family 2 subfamily A member 7)
- DSG2 (desmoglein 2)
- EED (embryonic ectoderm development)
- EHD1 (EH domain containing 1)
- FHL2 (four and a half LIM domains 2)
- HLA-DMA (major histocompatibility complex, class II, DM alpha)
- HSPH1 (heat shock protein family H (Hsp110) member 1)
- IFNA2 (interferon alpha 2)
- IGHM (immunoglobulin heavy constant mu)
- KCNJ12 (potassium inwardly rectifying channel subfamily J member 12)
- LINC01565 (long independently transcribed non-coding RNA 1565)
- MELK (maternal embryonic leucine zipper kinase)
- NIPSNAP2 (nipsnap homolog 2)
- PTPRK (protein tyrosine phosphatase receptor type K)
- TUBB6 (tubulin beta 6 class V)
- UTP25 (UTP25 small subunit processome component)
- ZNF586 (zinc finger protein 586)
- ZNF821 (zinc finger protein 821)
- ZNF862 (zinc finger protein 862)
- ZNF91 (zinc finger protein 91)

Gene list: CPC013 A375 6H-BRD-K35638681-10.0
